Organism: Homo sapiens
Source: Harmonizome dataset LINCS L1000 CMAP Signatures of Differentially Expressed Genes for Small Molecules
Set type: small molecule perturbation
Association: gene-small molecule associations by differential expression of gene following small molecule perturbation
Measurement: gene expression by L1000 assay

Increased expression (88):
LRRFIP1, PRDX2, IFITM1, OBSL1, TENT5A, EFNA1, CLU, TUSC3, SEMA3B, NQO2, STOM, GOLGA8A, TSC22D3, LCN2, PIK3C2B, FUCA1, PYGL, CFB, BRD2, TNFAIP2, SYNGR3, PDIA5, FMO2, BEX1, QPRT,
PTN, CHST12, CAP2, CPE, GDPD5, BST2, SLC30A1, BAMBI, NUPR1, SOX4, VWA5A, HSPB8, ATP1B1, IDH2, EHD3, SERPINB1, SLC25A4, DEPTOR, SORBS2, EVL, PPBP, CRYAB, MKNK2, H2AC6, NEFH,
DUSP1, GSTM3, ATP9A, CDKN1A, COL11A1, ST6GAL1, RCN1, DDX17, SELENOP, HMOX1, ALCAM, ITGAV, 1060P11.3, PLAAT3, RAB9A, NEFL, IL7R, ARID5B, EIF4B, ITPR3, GLS, CYFIP2, RARRES2, ID2, PALLD,
DDR1, VAT1, SYBU, EPAS1, ABHD4, SCD, YPEL5, SQLE, SLC1A4, FOLR1, SULT1A1, SPTBN1, CHN1

Decreased expression (131):
- TYMS (thymidylate synthetase)
- HSD11B1 (hydroxysteroid 11-beta dehydrogenase 1)
- FOXM1 (forkhead box M1)
- CSE1L (chromosome segregation 1 like)
- LPAR1 (lysophosphatidic acid receptor 1)
- MAP7 (microtubule associated protein 7)
- RECQL (RecQ like helicase)
- CCN2 (cellular communication network factor 2)
- PCNA (proliferating cell nuclear antigen)
- NEMP1 (nuclear envelope integral membrane protein 1)
- CXCL9 (C-X-C motif chemokine ligand 9)
- TUBB3 (tubulin beta 3 class III)
- KIF11 (kinesin family member 11)
- NETO2 (neuropilin and tolloid like 2)
- TFAM (transcription factor A, mitochondrial)
- KRT5 (keratin 5)
- CDC25A (cell division cycle 25A)
- NEIL3 (nei like DNA glycosylase 3)
- LMNB1 (lamin B1)
- PRIM1 (DNA primase subunit 1)
- SPRY2 (sprouty RTK signaling antagonist 2)
- MSH2 (mutS homolog 2)
- CA2 (carbonic anhydrase 2)
- OAT (ornithine aminotransferase)
- CDC45 (cell division cycle 45)
- NDC80 (NDC80 kinetochore complex component)
- UBE2C (ubiquitin conjugating enzyme E2 C)
- EREG (epiregulin)
- HMGA2 (high mobility group AT-hook 2)
- P2RY14 (purinergic receptor P2Y14)
- DNMBP (dynamin binding protein)
- CDC6 (cell division cycle 6)
- NT5E (5'-nucleotidase ecto)
- CEP55 (centrosomal protein 55)
- MELK (maternal embryonic leucine zipper kinase)
- DUSP6 (dual specificity phosphatase 6)
- MCM2 (minichromosome maintenance complex component 2)
- UNG (uracil DNA glycosylase)
- RFC3 (replication factor C subunit 3)
- FABP5 (fatty acid binding protein 5)
- MCM5 (minichromosome maintenance complex component 5)
- EMP1 (epithelial membrane protein 1)
- RAD51AP1 (RAD51 associated protein 1)
- NCAPG (non-SMC condensin I complex subunit G)
- DUT (deoxyuridine triphosphatase)
- CCNA2 (cyclin A2)
- MCM4 (minichromosome maintenance complex component 4)
- NET1 (neuroepithelial cell transforming 1)
- MAD2L1 (mitotic arrest deficient 2 like 1)
- STEAP1 (STEAP family member 1)
- RAD51 (RAD51 recombinase)
- PCLAF (PCNA clamp associated factor)
- FEN1 (flap structure-specific endonuclease 1)
- MCM10 (minichromosome maintenance 10 replication initiation factor)
- AREG (amphiregulin)
- KLF4 (KLF transcription factor 4)
- ASF1B (anti-silencing function 1B histone chaperone)
- CCNF (cyclin F)
- YKT6 (YKT6 vesicular SNARE protein)
- HMGB2 (high mobility group box 2)
- TTK (TTK protein kinase)
- ALDH1A3 (aldehyde dehydrogenase 1 family member A3)
- ZWINT (ZW10 interacting kinetochore protein)
- CXCL10 (C-X-C motif chemokine ligand 10)
- CXCL11 (C-X-C motif chemokine ligand 11)
- DSCC1 (DNA replication and sister chromatid cohesion 1)
- KRT6B (keratin 6B)
- FANCG (FA complementation group G)
- MCM6 (minichromosome maintenance complex component 6)
- DNAJA1 (DnaJ heat shock protein family (Hsp40) member A1)
- SERPINB5 (serpin family B member 5)
- DNAJC9 (DnaJ heat shock protein family (Hsp40) member C9)
- RANBP1 (RAN binding protein 1)
- TUBB4B (tubulin beta 4B class IVb)
- DKK1 (dickkopf Wnt signaling pathway inhibitor 1)
- KCTD12 (potassium channel tetramerization domain containing 12)
- EXO1 (exonuclease 1)
- KIF15 (kinesin family member 15)
- MAFF (MAF bZIP transcription factor F)
- GINS1 (GINS complex subunit 1)
- KNTC1 (kinetochore associated 1)
- E2F2 (E2F transcription factor 2)
- USP1 (ubiquitin specific peptidase 1)
- UGCG (UDP-glucose ceramide glucosyltransferase)
- DHFR (dihydrofolate reductase)
- SOX9 (SRY-box transcription factor 9)
- ASPM (assembly factor for spindle microtubules)
- TRIP6 (thyroid hormone receptor interactor 6)
- PNP (purine nucleoside phosphorylase)
- CDK1 (cyclin dependent kinase 1)
- F2RL1 (F2R like trypsin receptor 1)
- UBR7 (ubiquitin protein ligase E3 component n-recognin 7)
- CDC7 (cell division cycle 7)
- ST3GAL5 (ST3 beta-galactoside alpha-2,3-sialyltransferase 5)
- EGR3 (early growth response 3)
- STX1A (syntaxin 1A)
- HELLS (helicase, lymphoid specific)
- PHLDA1 (pleckstrin homology like domain family A member 1)
- MYC (MYC proto-oncogene, bHLH transcription factor)
- AURKB (aurora kinase B)
- TLR4 (toll like receptor 4)
- BTG3 (BTG anti-proliferation factor 3)
- CHEK2 (checkpoint kinase 2)
- SLC20A1 (solute carrier family 20 member 1)
- SMC2 (structural maintenance of chromosomes 2)
- STMN1 (stathmin 1)
- ATAD2 (ATPase family AAA domain containing 2)
- RRM2 (ribonucleotide reductase regulatory subunit M2)
- RRM1 (ribonucleotide reductase catalytic subunit M1)
- LIG1 (DNA ligase 1)
- SEH1L (SEH1 like nucleoporin)
- TSPYL5 (TSPY like 5)
- MCM3 (minichromosome maintenance complex component 3)
- HJURP (Holliday junction recognition protein)
- TOP2A (DNA topoisomerase II alpha)
- VRK1 (VRK serine/threonine kinase 1)
- ETV1 (ETS variant transcription factor 1)
- NRP1 (neuropilin 1)
- HNRNPAB (heterogeneous nuclear ribonucleoprotein A/B)
- MCM7 (minichromosome maintenance complex component 7)
- FOSL1 (FOS like 1, AP-1 transcription factor subunit)
- POLE2 (DNA polymerase epsilon 2, accessory subunit)
- GINS2 (GINS complex subunit 2)
- CENPU (centromere protein U)
- DTL (denticleless E3 ubiquitin protein ligase adapter)
- IGFBP2 (insulin like growth factor binding protein 2)
- TMPO (thymopoietin)
- NCAPG2 (non-SMC condensin II complex subunit G2)
- BRCA1 (BRCA1 DNA repair associated)
- RFC5 (replication factor C subunit 5)
- PLAT (plasminogen activator, tissue type)

Gene list: BRD-K37687095_AZD-8330_HS578T_24_h_3.33_um
